sulfathiazole-1883
Homo sapiens, Harmonizome dataset CMAP Signatures of Differentially Expressed Genes for Small Molecules

Set type: small molecule perturbation
Association: gene-small molecule associations by differential expression of gene following small molecule perturbation
Measurement: gene expression by microarray

Increased expression (98):
- PIGV (phosphatidylinositol glycan anchor biosynthesis class V)
- RECQL5 (RecQ like helicase 5)
- TUBA4B (tubulin alpha 4b)
- IGKV1D-13 (immunoglobulin kappa variable 1D-13)
- EIF4E (eukaryotic translation initiation factor 4E)
- EI24 (EI24 autophagy associated transmembrane protein)
- DEGS1 (delta 4-desaturase, sphingolipid 1)
- FAM149B1 (family with sequence similarity 149 member B1)
- CDS1 (CDP-diacylglycerol synthase 1)
- RHOQ (ras homolog family member Q)
- CRCP (CGRP receptor component)
- CDKN2C (cyclin dependent kinase inhibitor 2C)
- EIF1 (eukaryotic translation initiation factor 1)
- BNC1 (basonuclin zinc finger protein 1)
- VEGFA (vascular endothelial growth factor A)
- NUDT4 (nudix hydrolase 4)
- H2AC11 (H2A clustered histone 11)
- KPTN (kaptin, actin binding protein)
- LMF1 (lipase maturation factor 1)
- ANKRD12 (ankyrin repeat domain 12)
- ATP8B1 (ATPase phospholipid transporting 8B1)
- VSNL1 (visinin like 1)
- SEC23B (SEC23 homolog B, COPII component)
- TPT1 (tumor protein, translationally-controlled 1)
- SIPA1L3 (signal induced proliferation associated 1 like 3)
- ZNF710 (zinc finger protein 710)
- KPNA2 (karyopherin subunit alpha 2)
- MINDY3 (MINDY lysine 48 deubiquitinase 3)
- ZNF721 (zinc finger protein 721)
- EID1 (EP300 interacting inhibitor of differentiation 1)
- ZNF623 (zinc finger protein 623)
- ZNF587 (zinc finger protein 587)
- WWP1 (WW domain containing E3 ubiquitin protein ligase 1)
- CCPG1 (cell cycle progression 1)
- SUB1 (SUB1 regulator of transcription)
- CETN1 (centrin 1)
- TNFRSF25 (TNF receptor superfamily member 25)
- EGLN2 (egl-9 family hypoxia inducible factor 2)
- DUS4L (dihydrouridine synthase 4 like)
- RP2 (RP2 activator of ARL3 GTPase)
- ZNF652 (zinc finger protein 652)
- CRMP1 (collapsin response mediator protein 1)
- CSN2 (casein beta)
- TMEM97 (transmembrane protein 97)
- VPS13D (vacuolar protein sorting 13 homolog D)
- PPP2R5B (protein phosphatase 2 regulatory subunit B'beta)
- EFNB3 (ephrin B3)
- ARID4A (AT-rich interaction domain 4A)
- INO80D (INO80 complex subunit D)
- SOCS6 (suppressor of cytokine signaling 6)
- TSC22D2 (TSC22 domain family member 2)
- STAG2 (STAG2 cohesin complex component)
- ST20 (suppressor of tumorigenicity 20)
- STAM2 (signal transducing adaptor molecule 2)
- PTP4A1 (protein tyrosine phosphatase 4A1)
- PIK3C3 (phosphatidylinositol 3-kinase catalytic subunit type 3)
- TRIM45 (tripartite motif containing 45)
- SDHAF3 (succinate dehydrogenase complex assembly factor 3)
- NPIPB15 (nuclear pore complex interacting protein family member B15)
- GAR1 (GAR1 ribonucleoprotein)
- SON (SON DNA and RNA binding protein)
- GCFC2 (GC-rich sequence DNA-binding factor 2)
- RECQL (RecQ like helicase)
- SIPA1L1 (signal induced proliferation associated 1 like 1)
- AK1 (adenylate kinase 1)
- CTSB (cathepsin B)
- PPP2R3A (protein phosphatase 2 regulatory subunit B''alpha)
- OGFRL1 (opioid growth factor receptor like 1)
- BMP2K (BMP2 inducible kinase)
- PDCL (phosducin like)
- ZC3H7B (zinc finger CCCH-type containing 7B)
- OLFML2A (olfactomedin like 2A)
- KTN1 (kinectin 1)
- ESR1 (estrogen receptor 1)
- UBE3A (ubiquitin protein ligase E3A)
- TPST2 (tyrosylprotein sulfotransferase 2)
- NCOA3 (nuclear receptor coactivator 3)
- RPL14 (ribosomal protein L14)
- MTF1 (metal regulatory transcription factor 1)
- OR1F1 (olfactory receptor family 1 subfamily F member 1)
- MORC3 (MORC family CW-type zinc finger 3)
- XRCC4 (X-ray repair cross complementing 4)
- FSCN1 (fascin actin-bundling protein 1)
- LOC647070
- FBXW12 (F-box and WD repeat domain containing 12)
- SBNO2 (strawberry notch homolog 2)
- ADK (adenosine kinase)
- SEZ6L (seizure related 6 homolog like)
- NXT2 (nuclear transport factor 2 like export factor 2)
- BEX1 (brain expressed X-linked 1)
- SUGP1 (SURP and G-patch domain containing 1)
- FBXL7 (F-box and leucine rich repeat protein 7)
- PPM1B (protein phosphatase, Mg2+/Mn2+ dependent 1B)
- ICAM1 (intercellular adhesion molecule 1)
- LIN7C (lin-7 cell polarity scaffold C)
- NUDT11 (nudix hydrolase 11)
- FAAP24 (FA core complex associated protein 24)
- DNAJB9 (DnaJ heat shock protein family (Hsp40) member B9)

Decreased expression (100):
ADISSP, AKTIP, AP1G2, ARAF, ARHGEF28, B4GALT2, BCKDHA, BCL7B, BMS1, BSG, CCN2, CCNO, CD151, CDC45, CFD, COQ3, COQ9, CPNE1, CREB3, CRIP2, CTDNEP1, CYB5R4, CYP27A1, DNAJB6, ECHDC2,
ECI1, EFL1, EMG1, ERCC3, EVPL, FOXA1, FSTL3, GBA1LP, GMPPB, GSTT1, GTF3C4, H2AC25, H2BC12L, HMG20A, HYI, IFNA17, IL15RA, IL17RA, JUNB, KRT34, LY6G5C, MAD2L1BP, MECR, MPV17, MRPL12,
MRPS34, MX1, NDUFA1, NDUFA7, NSMF, NUBP2, NUDT1, NUP93, NXF1, PARP16, PGM3, PIK3CA, PLCD1, PLCG2, PMVK, POGLUT1, POLR2F, PRRG2, PSMC3, PUS7L, PYCR3, RAI14, RASSF1, RCC1L, RIPK1,
RNH1, RPL11, RTF2, SCG5, SESN1, SF3B2, SLC38A12, SLC61A1, SPAG7, STIP1, STK16, STX4, SUPT3H, SURF2, TAC3, TIMM10B, TIMM17B, TMEM242, TSEN2, UBE2NL, UPP1, UTP6, YIPF1, ZMYM3, ZNRD2
